Gene list: Wt1 KO mouse GSE15325 sample 2156
Species: Mus musculus
Database: Enrichr library Gene Perturbations from GEO
Study: GSE15325
Set type: genes differentially expressed after knockdown, knockout, mutation or overexpression of the named gene
Resource: http://www.ncbi.nlm.nih.gov/geo/

Up-regulated or higher (411):
Nfkbiz, F2r, Lrp12, 5430404G13Rik, Klhl29, Ctps1, Tjp1, Mir22hg, 6230424C14Rik, Gramd4, Brinp1, Tmem200a, Dusp1, Trib2, Megf9, Lancl3, Itga8, Fmn1, Raph1, Chst1, Smpdl3a, Peak1, H2ac18, Tnc, Celf4,
Gt(ROSA)26Sor, Kpna4, Ier3, Sorbs1, Dusp4, Hspa4l, Cd2ap, Ereg, Vgll3, Clic5, Lpp, Lpar4, Cd55, Csrnp1, Adam19, Lratd1, Aldh1a7, Ifi202b, Icam1, Parm1, Ltbp4, Has2, Rab3b, Npr3, Aif1l,
Pcnx3, BC010981, Clcf1, Zswim6, Esyt2, Slc2a13, Npnt, Man2a1, Sox2, Tmem245, Lrrfip1, Tspan12, Itm2a, Fgf13, Rprm, Slmap, Serpinb6b, Crim1, Ralyl, P2ry10b, Styk1, Ntn4, Serpine2, Pdgfa, Dlx2,
Fxyd6, Adamtsl1, Upp1, Pcdh9, Cftr, Asb5, Klhl2, Dynap, Kctd12b, Fosl1, Net1, Negr1, Secisbp2l, Slitrk6, Slitrk5, Il6, Phlda1, Tinagl1, Rnf44, Sparcl1, Parp8, Npas4, Ripk4, Fndc3c1, Dlc1,
Otud1, Myc, Arc, Foxs1, C1s1, Plaur, Nr4a1, Srsf5, LOC100504837, Nrk, Hbegf, Mmp3, Mme, Snhg1, 3110039M20Rik, Serpinb2, Igfbp3, 9330118A15Rik, Pla2g7, Slc2a10, Sos2, Prkg2, Foxg1, Zzef1, Itga6, Pcdh7,
Kmt2a, Slit2, Mmp2, Tgm2, Smad7, Gvin1, Otud4, Irag1, Ltbp1, Serpine1, Fst, Mertk, Rock2, Ctnnal1, Mustn1, H4c8, Pwwp3b, Gprc5a, Vcl, Fgf7, Acaa1b, Dkk2, Efhd1, Cavin2, C1qtnf2,
Fbxw7, Mylk, Egr2, Gja3, Stmn2, Hoxc8, Msrb3, Cemip, Pcdh17, Shtn1, Slc14a1, Thbs1, Hipk2, Tsc22d2, Rgs16, Arid1a, Col18a1, Lamb1, Arhgap11a, Phlpp1, Dock5, Sema3c, Rgs17, Tm4sf1, Galnt7,
Cpeb2, Adm, Dpt, Prkx, Pik3cb, Shroom4, Kctd8, Pkd1, Ly75, Hivep1, Perp, Egfl6, Acta2, Bnc1, Tspan2, Inhba, 4921524J17Rik, Bmp2, C1qtnf3, Prg4, Sema3e, Anln, Nid2, Fat1, Nid1,
Rusc2, Ptpre, Ptpn22, Gria3, Vegfc, Ccdc68, Cryab, Col4a1, Mef2a, Slc25a37, Noct, Cmip, Cobl, Tmem47, Dusp6, Col2a1, Micall1, Mir100hg, Tslp, Galnt13, Ninl, Ngf, Gm10482, Errfi1, Rnd1,
Prl2c2, Gzme, Ccn2, Prkaa1, Sema3d, Gm17066, Tnfrsf12a, Hmga2-ps1, Plxna1, Shc4, Bach2, Tnfrsf23, Fzd5, Hspg2, Sema3a, Uchl1, Zfhx3, Krt18, Plagl1, Gzmd, Ctsh, Abi3bp, Comp, Flt1, Adam12,
Lin7c, Setd1b, Col11a1, Ptgs2, Msln, Sprr1a, Dnaaf4, Prkg1, Brinp3, Cdc42bpg, Adam9, Amacr, Cfh, Cacna2d3, Col4a5, Gadd45g, Serping1, Hck, 9430025N12Rik, Alcam, Spry4, Tnk2, Pnn, Ltbp2, Sgms2,
Hspa1b, Mmp13, Rgs4, Pdk4, Syde2, Cdkn1c, Nipal4, Trim16, Epha2, Lgr6, Unkl, LOC100505173, Cxcl3, C1ra, Ttc39b, Tgfb2, Pdlim5, E2f6, Igip, Ywhaz, Snord47, Dusp5, Slc16a12, Wsb1, Myom1,
Mgll, Stx16, Ankrd50, Gm15867, Heph, Tll1, Fgf2, Tcim, Kank4, Samd12, Mirlet7d, 2610034E01Rik, Lrrc8c, Herc3, Ntf3, Plod2, Slc35d1, Mlxip, Thsd7a, 2010300F17Rik, Plau, Slc4a7, Mcpt8, Rasgrp3, Ano3,
Otor, Plcxd2, Apoe, E2f8, Fgf5, Nrcam, Maff, Bdnf, Mgp, Itga7, Micu3, Egr3, Ccn1, D030029J20Rik, Piezo1, Cdc50a, LOC100505088, Tbx4, Cmtm6, Lama2, Nrn1, Clu, Gpnmb, Esm1, Myh1,
Fn1, Megf8, Tjp2, Aldh1a1, Zfp326, Cep104, Pcdh20, Nexn, Plekhg2, Nudt6, Col8a1, Myh2, Areg, Hp, Ica1l, Rnf5, Angptl7, Tead1, Ficd, Ier5, Dysf, Chuk, Tpd52l1, Flt4, Col4a2,
Neat1, Sipa1l2, Hk2, AI503316, Serpina3n, BC030336, Frmd4a, Tgfb3, Cpeb4, Eya1, Adamts1, Tfpi2, Atp1b1, Pom121, Itgbl1, Reck, Vnn1, Tmem131, Esf1, Efemp1, Met, Rnf39, Col10a1, Maob, Dubr,
Fam177a, Hdac9, 2310076G05Rik, Tnfsf11, Ankrd1, Gask1b, F3, Sipa1l3, Csf1, Nptx2

Down-regulated or lower (189):
2010315B03Rik, 2810025M15Rik, Abcb6, Acot2, Adh7, Alad, Aldh16a1, Aldh18a1, Aldh1l2, Aldh9a1, Amdhd2, Apobec3, Apobr, Apol9b, Aqp5, Arf5, Arhgap20, Arhgef2, Arl6, Armc10, Artn, Asns, Atf5, B9d1, Bcat1,
Bltp2, C1qtnf6, Ca6, Camk2n2, Cav3, Ccdc107, Ccn5, Cd200, Cdo1, Cdsn, Cebpb, Chac1, Chchd6, Clmp, Clybl, Coq8b, Crabp1, Crip1, Crls1, Cryz, Cth, Cyb561d2, Cyb5r1, Cyp4v3, Cyp7b1,
Ddit3, Ddit4, Ddx3y, Decr2, Dipk1b, Dync2i2, Echdc2, Ednrb, Efna1, Fam229b, Fbxl2, Fbxo2, Fuom, Gadd45a, Galk1, Galnt9, Gamt, Gdf15, Gem, Gga2, Ggact, Gla, Gm2710, Gm6756, Gm8615,
Gphr, Gpt2, Gpx7, Gstt1, Gsr, Herpud1, Hint2, Ifi211, Ifit1, Ifit3, Ifitm1, Ift27, Ift70b, Iigp1, Il1rn, Irf9, Irx5, Isoc1, Jdp2, Krtcap2, Lmo1, LOC100504949, Lppos, Lrrc75b, Lsp1,
Lum, Lyplal1, Map2k6, Mars1, Maz, Mest, Mical1, Mnd1, Mpnd, Msx1, Mtch1, Mthfd2, Mvd, Myo7a, Naprt, Ndrg1, Nnmt, Nt5dc2, Ocel1, Olfml3, Omd, Palm, Panx1, Paox, Pard6a,
Pck2, Pcsk9, Pex39, Phf10, Phf11d, Phgdh, Phyh, Phyhd1, Pla2g2e, Plaat3, Psat1, Psph, Pth1r, Ptpa, Pycr1, Pyurf, Rab38, Rab39b, Rbp1, Rex1bd, Rgs10, Rpl39l, Sars1, Scand1, Serpina3g,
Serpinb1a, Sesn2, Sfrp2, Sfxn4, Shf, Shfl, Shmt2, Slc1a4, Slc27a3, Slc6a9, Slc7a11, Slc7a3, Slc7a5, Snta1, Sorcs2, Sord, Spg21, Steap3, Syt13, Taf6l, Tent5a, Tigd2, Tlr2, Tmem121, Tmem26,
Trib3, Tspan11, Tspyl4, Tst, Tubb3, Twf2, Uap1l1, Vat1, Vldlr, Wdsub1, Xylb, Yars1, Yif1b, Zfp395
